Niclosamide (olamine)_A549
Homo sapiens, Harmonizome dataset Tahoe Therapeutics Tahoe 100M Perturbation Atlas

Niclosamide (olamine) perturbation in A549 cell line (Tahoe Therapeutics)

Set type: drug perturbation
Association: gene-drug perturbation associations by differential expression of gene following drug perturbation
Measurement: gene expression by RNA-seq

Increased expression (100):
- SPTBN1 (spectrin beta, non-erythrocytic 1)
- SPAG9 (sperm associated antigen 9)
- USP3 (ubiquitin specific peptidase 3)
- SERPINE1 (serpin family E member 1)
- ERO1A (endoplasmic reticulum oxidoreductase 1 alpha)
- NDRG1 (N-myc downstream regulated 1)
- HELZ (helicase with zinc finger)
- MDM2 (MDM2 proto-oncogene)
- ANXA2 (annexin A2)
- PTPRJ (protein tyrosine phosphatase receptor type J)
- UBR5 (ubiquitin protein ligase E3 component n-recognin 5)
- NAV2 (neuron navigator 2)
- KCTD9 (potassium channel tetramerization domain containing 9)
- EEF2 (eukaryotic translation elongation factor 2)
- ANKRD11 (ankyrin repeat domain 11)
- FMNL2 (formin like 2)
- STC1 (stanniocalcin 1)
- FLNB (filamin B)
- KDM3A (lysine demethylase 3A)
- PABPC1 (poly(A) binding protein cytoplasmic 1)
- RBPJ (recombination signal binding protein for immunoglobulin kappa J region)
- NUP58 (nucleoporin 58)
- GOLGA4 (golgin A4)
- RB1CC1 (RB1 inducible coiled-coil 1)
- UBA6 (ubiquitin like modifier activating enzyme 6)
- PGK1 (phosphoglycerate kinase 1)
- ABTB2 (ankyrin repeat and BTB domain containing 2)
- ARIH1 (ariadne RBR E3 ubiquitin protein ligase 1)
- GAPDH (glyceraldehyde-3-phosphate dehydrogenase)
- TOP2A (DNA topoisomerase II alpha)
- FAM107B (family with sequence similarity 107 member B)
- OGA (O-GlcNAcase)
- ITGB1 (integrin subunit beta 1)
- FNDC3B (fibronectin type III domain containing 3B)
- WDR45B (WD repeat domain 45B)
- ABL2 (ABL proto-oncogene 2, non-receptor tyrosine kinase)
- MYH9 (myosin heavy chain 9)
- GRB10 (growth factor receptor bound protein 10)
- BNIP3L (BCL2 interacting protein 3 like)
- UBC (ubiquitin C)
- RAB1A (RAB1A, member RAS oncogene family)
- ELL2 (elongation factor for RNA polymerase II 2)
- P4HA1 (prolyl 4-hydroxylase subunit alpha 1)
- POLR2A (RNA polymerase II subunit A)
- HILPDA (hypoxia inducible lipid droplet associated)
- LDHA (lactate dehydrogenase A)
- TNFRSF10B (TNF receptor superfamily member 10b)
- SUCO (SUN domain containing ossification factor)
- RND3 (Rho family GTPase 3)
- DGKD (diacylglycerol kinase delta)
- UBE2O (ubiquitin conjugating enzyme E2 O)
- IQGAP1 (IQ motif containing GTPase activating protein 1)
- CDCA2 (cell division cycle associated 2)
- ADM (adrenomedullin)
- MYOF (myoferlin)
- MORF4L2 (mortality factor 4 like 2)
- GPRC5A (G protein-coupled receptor class C group 5 member A)
- PLOD2 (procollagen-lysine,2-oxoglutarate 5-dioxygenase 2)
- ZNF292 (zinc finger protein 292)
- BIRC6 (baculoviral IAP repeat containing 6)
- NGLY1 (N-glycanase 1)
- KMT2C (lysine methyltransferase 2C)
- C1D (C1D nuclear receptor corepressor)
- TNIP1 (TNFAIP3 interacting protein 1)
- ADAM17 (ADAM metallopeptidase domain 17)
- KMT2E (lysine methyltransferase 2E (inactive))
- TPD52 (tumor protein D52)
- DYNC1H1 (dynein cytoplasmic 1 heavy chain 1)
- TRPM7 (transient receptor potential cation channel subfamily M member 7)
- NBAS (NBAS subunit of NRZ tethering complex)
- BTAF1 (B-TFIID TATA-box binding protein associated factor 1)
- RYBP (RING1 and YY1 binding protein)
- ACBD3 (acyl-CoA binding domain containing 3)
- TENT4A (terminal nucleotidyltransferase 4A)
- GNPDA1 (glucosamine-6-phosphate deaminase 1)
- RTN4 (reticulon 4)
- ERRFI1 (ERBB receptor feedback inhibitor 1)
- INSIG2 (insulin induced gene 2)
- PLEC (plectin)
- P4HB (prolyl 4-hydroxylase subunit beta)
- RAB7A (RAB7A, member RAS oncogene family)
- SEC24A (SEC24 homolog A, COPII component)
- TRA2A (transformer 2 alpha homolog)
- MCTP1 (multiple C2 and transmembrane domain containing 1)
- CA12 (carbonic anhydrase 12)
- MAP2K1 (mitogen-activated protein kinase kinase 1)
- MXI1 (MAX interactor 1, dimerization protein)
- ANLN (anillin, actin binding protein)
- SLC2A3 (solute carrier family 2 member 3)
- MAP3K2 (mitogen-activated protein kinase kinase kinase 2)
- WAC (WW domain containing adaptor with coiled-coil)
- CTBP2 (C-terminal binding protein 2)
- PKM (pyruvate kinase M1/2)
- TNFRSF10D (TNF receptor superfamily member 10d)
- CALU (calumenin)
- USP47 (ubiquitin specific peptidase 47)
- TFG (trafficking from ER to golgi regulator)
- ARL5B (ARF like GTPase 5B)
- HSP90B1 (heat shock protein 90 beta family member 1)
- FA2H (fatty acid 2-hydroxylase)

Decreased expression (100):
PDE4D, TMSB10, MT2A, KYNU, PAPPA, CYP24A1, PDE10A, EFNA5, TXNRD1, HSP90AA1, AKR1C2, RPS19, ZBTB20, EHBP1, RNF213, EGFR, RPS16, KRT81, PARP14, IGFBP4, ALDH1A1, FTH1, CSGALNACT1, RPS3, RPL37A,
OSMR, RPLP2, RPLP1, TNS3, GLIS3, ASPH, RPL12, RPS6, TPT1, RPL26, RPS17, RPL23, MAML3, RPS29, KRT18, TPM1, KRT7, RPL13A, RPS27A, BICC1, DOCK5, ABCC3, RIN2, RPL19, NRG1,
RPS12, IGFBP3, DDX60L, VMP1, EXT1, RPS24, FOXP1, CEMIP, HIF1A, RPS13, CMIP, RPS8, CALM2, SLC35F3, FTL, S100A6, TNFAIP2, IFI6, EREG, RPL18, NRP1, RPS23, RPS11, ETV6, THSD4,
MT1X, RPL32, BMERB1, IGF1R, NCOA7, RPL36A, RPL11, RAI14, LPP, PHLDB2, ZFP36L1, DCBLD2, PBX1, RPL34, KRT8, CXCL5, TCF12, ALCAM, LIMCH1, RPL37, HSPA5, AKR1C3, ROCK2, PTPRM, RPL31
